Organism: Rattus norvegicus
Source: Enrichr library DrugMatrix
Set type: genes differentially expressed in rat or human cells and tissues after a compound
Resource: https://ntp.niehs.nih.gov/drugmatrix/

Up-regulated or higher (275):
Aadat, Acaa2, Acadm, Acads, Acp2, Acss2, Acta2, Acy1, Afg3l2, Ahcy, Ak3, Akap17a, Akr7a3, Amfr, Ammecr1l, Anapc5, Ankrd13c, Ap2m1, Arap1, Arhgef18, Arl2bp, Aspg, Atp1b1, Atp5mc3, Atrnl1,
Bckdhb, Btbd2, C17h6orf62-ps1, Calm3, Camk2n1, Cbs, Cbx6, Cd74, Cdhr5, Cdv3l1, Cfl1, Chchd3, Chd4, Chmp5, Cic, Clta, Cltc, Cmtr1, Cnot10, Coa5, Col18a1, Col4a1, Col6a1, Col6a3, Cops4,
Copz1, Cox5a, Crat, Crocc, Cryab, Csde1, Csrp1, Ctbp1, Ctsh, Cux1-ps1, Cx3cl1, Cxcl12, Cyb561, Dab2ip, Dao, Dcn, Dcxr, Defb1, Dgkg, Diaph1, Dlc1, Dnpep, Dpp4, Ece1, Echs1,
Eef2, Egf, Ehd1, Eif5b-ps1, Eln, Emc10, Enpep, Etnk1, Ezr, Fam120a, Fat1, Fbln5, Fbp1, Fbxw5, Flna, Fth1, Furin, Fxyd2, Fzd5, Gabarap, Galnt2, Gbe1, Gclc, Glul, Gnb1,
Gpat4, Gpr21, Gstm1, Gstp1, Gstt3, Haao, Hao2, Hip1, Hk1, Hmgb1, Hmgn1, Hnrnpm, Hp1bp3, Hsd11b2, Ibsp, Ifngr1, Igfbp5, Immt, Ints14, Ip6k1, Ipmk, Itpa, Kank1, Kiaa1191, Pnp,
Lhpp, LOC100125365, LOC302085, Loxl1, Lrp2, Lrpap1, Ltbp4, Lypla2, Macroh2a1, Man2c1, Mavs, Med24, Med25, Mgat4b, Mgp, Micos10, Mif, Mogs, Mpnd, Mpp1, Mxd4, Myh9, Ncoa1, Ndrg1, Ndufb7,
Ndufv2, Nedd4l, Nek9, Nfe2l2, Nherf1, Nid2, Nisch, Nomo1, Nr2f6, Nt5e, Nudt4, Ola1, Oplah, Os9, Osgin1, Pacc1, Pah, Pccb, Pcolce, Pdia3, Pgam1, Phb2, Pitpnb, Pkig, Plbd2,
Plcg1, Plpbp, Plpp3, Pmm2, Ppfibp1, Prc1, Prelid1, Prph, Prr5, Psat1, Psmd2, Psme4, Ptpn11, Pts, Pyroxd2, Rab11fip5, Rack1, Raly, Ranbp1, Rbbp7, Rbis, Retsat, RGD1564906, Rida, Rnf10,
Rnf19a, Rpl10, Rpl23, Rpl29, Rpl39, Rps15, Rps6, Rps8, Rpsa, Sae1, Samm50, Sdcbp, Sephs2, Septin9, Slc12a7, Slc22a12, Slc22a2, Slc25a10, Slc25a4, Slc38a2, Slc39a8, Slc3a1, Slc6a8, Slc7a12, Slco1a8,
Smpd1, Sod1, Son, Sostdc1, Sparc, Spon1, Spp2, Sptbn1, Srsf5, Ss18, Stard7, Stk10, Stmn1, Sumo3, Sypl1, Tgm2, Tgoln2, Tln1, Tmem150a, Tnfsf12, Tnpo3, Tns1, Tpcn1, Tpt1, Trak1,
Triobp, Tspan3, Tubb4b, Tubb5, Tyro3, UGT1A6, Umod, Upb1, Use1, Uso1, Usp14, Vdac2, Vdac3, Vdr, Wbp1l, Wbp2, Wdr13, Wsb2, Xpo7, Ybx1, Ybx3, Zc3h15-ps3, Zdhhc16, Zeb1, Zfp219

Down-regulated or lower (325):
Ttc1, Slc7a9, Adh1c, Nme3, Fbxl5, Zfp36l1, Cox7b, Crtap, Tpm4, Tmed7, Bpnt1, Npm1, Psmb7, Acaa1b, Src, Msrb1, Atp6v0b, Lamp1, Slco1a1, Cd48, Gpha2, Ptcd3, Timm17a, Perp, Gadd45gip1,
Akr1b1, Mrpl32, Hspa8, Dusp2, Nptxr, Hacl1, Kcna2, Uqcc2, Atp5pb, Gdi2, Cd302, Mrps18b, Id3, Nme2, Ndufs7, Rps11, G6pc1, Katnbl1, Sec11a, C1qbp, Rpl6, Ppdpf, Pgap6, Cox7a2l, Pdzk1ip1,
Mrpl17, Txnip, Herpud1, Tmem126a, C18h18orf32, Stx7, Atp5f1d, Kmt2b, Apcs, Rnasek, Rhoc, Fmo3, S100a16, Smad5, S100a4, Acsm2, Fmc1, Manf, Nnt, Ptgds, Gsta2, Ugdh, Lamp2, Ca2, Thada,
Hadh, Rab5if, Khk, Btf3, Plekhb2, Hadhb, Rps10, Cycs, Hspe1, Tmem252, Fuca1, Slc6a18, Sars1, Cth, Ndufb11, Hprt1, Folr1, Hsbp1, Bbs2, Vps51, Pttg1ip, Nr0b2, Sar1b, Rhoa, Mat2b,
Smim14, Itm2c, Ceacam9, Ndufa5, Comt, Hmga2, RT1-Da, Pck1, Nr1h4, Atad1, Inhbe, Acat1, Washc3, Galnt11, Grn, Vps29, Lactb2, Rps17, Plac8, Prdx1, Timm23, Uqcrc2, Fhl1, C1h11orf58, Pgk1,
Apoe, Nubp1, Grpel1, Suclg1, Cpq, Cltrn, Rps3a, Rps19, Gc, Ndufb8, Grhpr, Ugp2, Calml4, Dus1l, Rrp7a, Eif2s2, Sirt5, Cstb, Glod5, G0s2, Lage3, Yme1l1, Cideb, Tmem256, Taldo1,
Ndfip1, Nit1, Selenop, Eci3, Mrpl15, Popdc2, Arf4, Ppp1cc, Atp5mf, Cyp2e1, Tmbim6, Psme1, Ypel3, Ces1c, Atp6v1f, Epcam, Ciapin1, St3gal6, S100a1, Pole4, Chst10, Atp6v1c1, Slc3a2, Bdh2, Aqp7,
Tmt1a, Banf1, Nat8f3, Ctsc, RGD1561181, Scn4a, Rpl12, Mrps7, Mag, Ldha, Iah1, Rpl32, Ubqln1, Polr2g, Eif2s1, Clpp, Mrpl9, Cdc42, Plekha1, Tmed9, Cisd1, Canx, Fos, Pfdn1, Psph,
Cela1, Ccl6, Ssr2, Decr1, Anpep, Inmt, Pbld1, Ppp1ca, Rbp1, Atp6v1h, Esd, Atp5mc1, Gadd45a, Ldhb, Pitpnm1, Pabir1, Nipsnap1, Eef1b2, Pgrmc1, Ankrd37, Hspa5, Slc27a2, Gclm, Mrps24, Slc25a3,
Scoc, Bkgd, Bsg, Fuom, Tln2, Tbca, Ephx2, Ndel1, Cmpk1, Dio1, Prpsap2, Psma1, Aldh3a2, Atp5po, Dpp7, Txn1, Cbr4, Sert1, Baat, Tsc22d1, Tceal9, Rraga, Atp5f1c, Sult1c2a, Rnf5,
Psma6, Adora3, Slc22a1, Agxt2, Acadvl, Rps20, Cops9, Cox14, Exosc4, Cryz, Nit2, Gpx3, Neurl2, Tff3, Mrps31, Mrps35, Ivd, Gatm, Prdx2, Anxa1, Cpt1a, Cnn3, Vkorc1, Chordc1, LOC690109,
Rnf128, Mpc1, Tmem254, Ndufs2, Bri3, Idh3g, Higd2a, Dnaja2, Sub1, Tacr1, Adss2, Pfdn5, Mrps23, Mrps5, Rpl35a, Bzw1, Snw1, Krt7, Dusp7, Scnm1, Emcn, Gsta3, Snx5, Pecr, Fn3k,
Nr1h3, Rarres2, Dram2, Ncbp1, Naxe, Atp5mc2, Snrnp27, Prodh2, Mtch2, Mrps14, Prxl2b, Mrpl53, Ddc, Kgd4, Cmbl, Gnpnat1, Araf, Atp5f1a, Tmem128, Dstn, Gldc, Slc7a7, Ube2b, Skic8, Selenof

Gene list: Amikacin-82 mg/kg in Saline-Rat-Kidney-5d
